Gene set: CPC014 PC3 24H-BRD-K76698671-10.0
Species: Homo sapiens
Database: Enrichr library LINCS L1000 Chem Pert
Set type: genes differentially expressed after treatment with a drug or compound
Resource: https://clue.io/

Up-regulated or higher (43):
- IDUA (alpha-L-iduronidase)
- APEH (acylaminoacyl-peptide hydrolase)
- HSPG2 (heparan sulfate proteoglycan 2)
- LAMP2 (lysosome associated membrane protein 2)
- CCL17 (C-C motif chemokine ligand 17)
- ATF2 (activating transcription factor 2)
- DNMT1 (DNA methyltransferase 1)
- ENPP1 (ectonucleotide pyrophosphatase/phosphodiesterase 1)
- FERMT2 (FERM domain containing kindlin 2)
- NEU2 (neuraminidase 2)
- KDM4A (lysine demethylase 4A)
- CYP1A2 (cytochrome P450 family 1 subfamily A member 2)
- SYTL2 (synaptotagmin like 2)
- HTR5A (5-hydroxytryptamine receptor 5A)
- CA3 (carbonic anhydrase 3)
- HSPA1L (heat shock protein family A (Hsp70) member 1 like)
- CXCR5 (C-X-C motif chemokine receptor 5)
- HBS1L (HBS1 like translational GTPase)
- DDB1 (damage specific DNA binding protein 1)
- ALDH1L1 (aldehyde dehydrogenase 1 family member L1)
- ZSCAN32 (zinc finger and SCAN domain containing 32)
- SRCAP (Snf2 related CREBBP activator protein)
- CCDC144A (coiled-coil domain containing 144A)
- MSX1 (msh homeobox 1)
- IL17RC (interleukin 17 receptor C)
- DCAF11 (DDB1 and CUL4 associated factor 11)
- EPHA3 (EPH receptor A3)
- TXNRD1 (thioredoxin reductase 1)
- ADH5 (alcohol dehydrogenase 5 (class III), chi polypeptide)
- AURKA (aurora kinase A)
- IFT122 (intraflagellar transport 122)
- WFDC8 (WAP four-disulfide core domain 8)
- DBI (diazepam binding inhibitor, acyl-CoA binding protein)
- PAX4 (paired box 4)
- APBA1 (amyloid beta precursor protein binding family A member 1)
- NR4A3 (nuclear receptor subfamily 4 group A member 3)
- CPD (carboxypeptidase D)
- PLEKHH3 (pleckstrin homology, MyTH4 and FERM domain containing H3)
- KCTD14 (potassium channel tetramerization domain containing 14)
- TBC1D1 (TBC1 domain family member 1)
- BNC2 (basonuclin zinc finger protein 2)
- NRXN2 (neurexin 2)
- ATXN2L (ataxin 2 like)

Down-regulated or lower (45):
- STAT5B (signal transducer and activator of transcription 5B)
- ADCY2 (adenylate cyclase 2)
- HCG4B (HLA complex group 4B)
- GGTLC2 (gamma-glutamyltransferase light chain 2)
- ESRRG (estrogen related receptor gamma)
- CREBZF (CREB/ATF bZIP transcription factor)
- ASMT (acetylserotonin O-methyltransferase)
- IGFBP2 (insulin like growth factor binding protein 2)
- CALML5 (calmodulin like 5)
- C2CD2 (C2 calcium dependent domain containing 2)
- CACNB1 (calcium voltage-gated channel auxiliary subunit beta 1)
- FBLN5 (fibulin 5)
- BABAM2 (BRISC and BRCA1 A complex member 2)
- DAXX (death domain associated protein)
- H4C4 (H4 clustered histone 4)
- ZNF586 (zinc finger protein 586)
- COBLL1 (cordon-bleu WH2 repeat protein like 1)
- ADRB3 (adrenoceptor beta 3)
- ANK2 (ankyrin 2)
- DKK3 (dickkopf Wnt signaling pathway inhibitor 3)
- GOLGB1 (golgin B1)
- CALML4 (calmodulin like 4)
- URI1 (URI1 prefoldin like chaperone)
- ARID3B (AT-rich interaction domain 3B)
- CD7 (CD7 molecule)
- BMP1 (bone morphogenetic protein 1)
- OXCT1 (3-oxoacid CoA-transferase 1)
- METRN (meteorin, glial cell differentiation regulator)
- RFC2 (replication factor C subunit 2)
- FGFR2 (fibroblast growth factor receptor 2)
- CHIC2 (cysteine rich hydrophobic domain 2)
- CHD7 (chromodomain helicase DNA binding protein 7)
- SLC19A4P (solute carrier family 19 member 4, pseudogene)
- LPGAT1 (lysophosphatidylglycerol acyltransferase 1)
- IGFBP1 (insulin like growth factor binding protein 1)
- FBN1 (fibrillin 1)
- CDK5RAP3 (CDK5 regulatory subunit associated protein 3)
- DDX19A (DEAD-box helicase 19A)
- GFI1B (growth factor independent 1B transcriptional repressor)
- AKR1C1 (aldo-keto reductase family 1 member C1)
- PIN1 (peptidylprolyl cis/trans isomerase, NIMA-interacting 1)
- NTRK2 (neurotrophic receptor tyrosine kinase 2)
- CADM4 (cell adhesion molecule 4)
- KXD1 (KxDL motif containing 1)
- CCDC81 (coiled-coil domain containing 81)
